# Genes Up-Regulated In Striatal Cholinergic Interneurons Of HdhQ111 Vs HdhQ20 PMID32681824

Organism: Mus musculus
Source: Enrichr library HDSigDB Mouse 2021
Set type: gene signatures collected for Huntington's disease research
Resource: https://www.hdinhd.org/

Genes (450):
Aaas Aamp Abhd11 Abhd8 Acd Acot13 Actr1b Aggf1 Ahsa1 Aip Ak1 Akr1a1 Aldoa Alkbh6 Anapc5 Ap3s2 Arf1 Arfip2 Arhgap44 Arhgdia Arhgef4 Arl2bp Arl6ip4 Arl8a Arpc4
Arpc5 Asb8 Atf4 Atp6v0d1 Atp6v1c1 Atp6v1g2 Atxn7l3b Aurkaip1 Avpi1 Bag1 Banf1 Bcl2l2 Bex3 Bloc1s1 Bloc1s6 Bnip3l Bpnt1 Brcc3 Brms1l Btbd2 Btbd6 C1qbp Cacnb3 Cacybp Calm2
Calm3 Capns1 Capzb Cbx7 Ccdc71 Ccdc92 Ccm2 Ccndbp1 Cdc16 Cdip1 Cdk16 Cdk4 Cdk5 Cend1 Cfap36 Cfap410 Cfdp1 Cfl1 Chchd10 Cibar1 Clns1a Cltb Cmas Cnih2 Cnot7
Coa6 Cops6 Cops7a Copz1 Coq5 Cox5a Cox6a1 Cox6b1 Cox8a Coxfa4 Cplx1 Cript Ctbp1 Cuta Cwc15 Cxxc1 Cyb5a Cyc1 Dcaf8 Dctn2 Dctn5 Dda1 Ddx39b Dffa Diras1
Dmwd Dnaja3 Dnpep Dstn Dtd1 Dtx3 Dus3l Dusp28 Dync2i2 Dynll2 Dynlrb1 Ech1 Ecsit Edf1 Eef1g Eid1 Eif2b2 Eif3g Eif3i Eif4a1 Eif4g2 Eif4h Eif5a Elmo1 Elob
Elp5 Emc4 Eml2 Epn1 Esd Fbxo44 Fbxw5 Fdx2 Fez1 Fhl1 Fibp Fkbp1a Fkbp3 Fkbp8 Flywch1 Fndc10l Gabarap Gabarapl1 Galt Gap43 Gapdhrt2 Gatad1 Gdi1 Get3 Gna11
Gnai2 Gnb1 Gnb2 Gng10 Gng3 Golph3 Got1 Gpx1 Gsk3a Gstm2 Gtf2a2 Gtf3c6 Guk1 H2az1 Habp4 Hdac11 Higd2a Hmga1 Hnrnpab Hsbp1 Hscb Hsd17b10 Hspbp1 Idh3a Idh3b
Idh3g Ift27 Isca1 Iscu Ivd Kat2a Kcnab2 Kifbp Klc1 Klc2 Klhdc3 Kxd1 Lamtor1 Lamtor5 Lbh Ldha Lrrc27 Lsm1 Lsm12 Lynx1 Lztr1 Map1a Map1lc3b Map2k1 Map2k2
Map4 Map7d1 Mapk3 Mcrip1 Mdm2 Mea1 Med25 Med28 Med30 Med9 Meis3 Mettl22 Mff Mfn2 Mlf2 Mllt11 Mok Morn4 Mospd3 Mrfap1 Mrpl17 Mrpl30 Mrpl34 Mrpl37 Mrpl4
Mrpl40 Mrpl52 Mrps21 Mtch1 Mtfr1l Myl12b Naa60 Nabp2 Napa Nbdy Ncaph2 Ndrg3 Ndrg4 Ndufa10 Ndufa11 Ndufb10 Ndufb8 Ndufs4 Ndufs7 Ndufs8 Ndufv2 Nicn1 Nisch Nrbp1 Nsmf
Nt5m Ntan1 Nudt3 Oaz1 Opa3 Ost4 Otub1 Pacrg Pacs1 Paics Paip2 Paip2b Pcbp2 Pcna Pcyt2 Pdhb Pdk2 Pdzd11 Pfn1 Pgbd5 Phkg2 Pim2 Pip4p2 Pithd1 Pitpna
Pkm Pmm1 Pnck Pnkd Pno1 Poldip2 Polr2f Polr2m Pomp Pop5 Ppdpf Ppp1ca Ppp2cb Ppp2r5b Prcc Prdx2 Prelid1 Prkaca Prkar1b Prps1 Psma6 Psmb2 Psmb5 Psmb6 Psmd2
Psmd3 Psmd8 Psme1 Ptcd2 Ptges3 Ptms Ptov1 Ptpa Puf60 Rab11b Rab12 Rab1b Rab2a Rab36 Rab3a Rab5b Rab5c Rab6a Rab6b Rab8a Rabl6 Ran Ranbp1 Rbbp9 Rbm3
Rcan1 Rexo2 Rfk Rit2 Rnf10 Rnf126 Rnf181 Rnf187 Rnf208 Rnf220 Romo1 Rpl18a Rpl35rt Rpl36al Rpl4 Rpl6 Rpl7a Rpph1 Rps15 Rrp1 Rtl8a Rundc3a Rwdd1 Scamp3 Scand1
Sdcbp Sdhaf4 Sdr39u1 Selenom Selenow Serp2 Sfxn3 Sgta Sh3bgrl3 Sh3bp1 Sh3glb2 Sharpin Sirt2 Sirt3 Slc25a11 Slc25a19 Slc25a3 Slc25a4 Slc30a9 Smim8 Snap47 Snapc2 Snapin Snrnp40 Snrpn
Snu13 Snx12 Sod1 Spryd3 Sra1 Srm Ssu72 Stk25 Stoml2 Stx12 Stxbp1 Suds3 Sult4a1 Sumo1 Syap1 Tcf25 Tfe3 Thap4 Thop1 Thra Timm8b Tle5 Tmem126a Tmem167b Tmem183a
Tmem234 Tmem53 Tmsb10 Tom1l2 Tonsl Tpgs1 Tpgs2 Tpm1 Tppp3 Tpt1 Trappc1 Trappc3 Trnp1 Tsc22d1 Tspyl2 Ttc7b Txn2 Txndc17 Ube2b Ube2m Ube2q1 Ube2q2 Ube2r2 Ubl4a Ubl7
Ubxn6 Ufc1 Uqcr10 Uqcrc1 Vamp2 Vapa Vapb Vdac1 Vegfb Vps29 Vps41 Vps4a Wbp2 Wdr45 Wdr83os Wipi2 Wsb2 Yaf2 Ypel3 Ywhab Ywhae Ywhag Ywhah Znhit1 Zwint

Study: PMID:32681824
